Gene list: Rucaparib (phosphate)_LOX-IMVI
Species: Homo sapiens
Database: Harmonizome dataset Tahoe Therapeutics Tahoe 100M Perturbation Atlas
Description: Rucaparib (phosphate) perturbation in LOX-IMVI cell line (Tahoe Therapeutics)
Set type: drug perturbation
Association: gene-drug perturbation associations by differential expression of gene following drug perturbation
Measurement: gene expression by RNA-seq

Increased expression (100):
AKAP12, AHNAK, TRIO, FN1, TANC2, CD109, EEF2, ELL2, ANXA2, SERPINE1, LSAMP, CD44, FNDC3B, CTSB, MDM2, ERO1A, EEF1A1, FTH1, HIPK2, PTK2, HMGA2, PTCHD4, EIF4G2, RUNX1, NAV1,
PDE4D, LPP, ATP13A3, APBB2, SPAG9, FLNA, CTNNA1, CXCL8, ZNF292, UGCG, OGT, NDRG1, UBR5, NTM, IGFBP3, H1-0, RERE, INHBA, CANX, NUP58, MYH9, GLIPR1, KLF6, SLC2A1, PPFIBP1,
MYO10, HELZ, GBE1, KCNMA1, USP3, CORO1C, PABPC1, NAMPT, CHST11, RAB1A, COL6A2, RNF213, FLNC, NALF1, UBC, MCL1, RPL35A, ITGB1, GPC6, GAPDH, RPLP0, SMAD3, DST, ZNF217, CCL20,
SPTBN1, MXI1, MTHFD1L, LRRFIP1, ENO1, FGFR1, HILPDA, MICAL2, EPB41L2, MAP4K4, ABL2, QKI, RBPJ, SBF2, ABCA1, GNB1, TPT1, JUN, LOC112694756, VEGFA, TEX14, CAV1, PLEC, EGR1, CLIC1

Decreased expression (100):
- FTL (ferritin light chain)
- PLOD2 (procollagen-lysine,2-oxoglutarate 5-dioxygenase 2)
- EIF1 (eukaryotic translation initiation factor 1)
- RPS6 (ribosomal protein S6)
- RPS2 (ribosomal protein S2)
- USP34 (ubiquitin specific peptidase 34)
- KTN1 (kinectin 1)
- CALD1 (caldesmon 1)
- ASPH (aspartate beta-hydroxylase)
- LDHA (lactate dehydrogenase A)
- TEAD1 (TEA domain transcription factor 1)
- SMURF2 (SMAD specific E3 ubiquitin protein ligase 2)
- VIM (vimentin)
- LUC7L3 (LUC7 like 3 pre-mRNA splicing factor)
- LIMA1 (LIM domain and actin binding 1)
- BRD2 (bromodomain containing 2)
- HSP90AA1 (heat shock protein 90 alpha family class A member 1)
- ENKUR (enkurin, TRPC channel interacting protein)
- SAMD3 (sterile alpha motif domain containing 3)
- PLEKHA5 (pleckstrin homology domain containing A5)
- RPL7 (ribosomal protein L7)
- MARCHF4 (membrane associated ring-CH-type finger 4)
- EXT1 (exostosin glycosyltransferase 1)
- ACTR2 (actin related protein 2)
- MAP3K20 (mitogen-activated protein kinase kinase kinase 20)
- RB1CC1 (RB1 inducible coiled-coil 1)
- SIPA1L1 (signal induced proliferation associated 1 like 1)
- NPM1 (nucleophosmin 1)
- PRRC2C (proline rich coiled-coil 2C)
- TAF1D (TATA-box binding protein associated factor, RNA polymerase I subunit D)
- TLE4 (TLE family member 4, transcriptional corepressor)
- SCAF11 (SR-related CTD associated factor 11)
- RPL32 (ribosomal protein L32)
- SDCCAG8 (SHH signaling and ciliogenesis regulator SDCCAG8)
- HMGA1 (high mobility group AT-hook 1)
- ZFC3H1 (zinc finger C3H1-type containing)
- ETS1 (ETS proto-oncogene 1, transcription factor)
- ZNF638 (zinc finger protein 638)
- NRIP1 (nuclear receptor interacting protein 1)
- SLC38A2 (solute carrier family 38 member 2)
- MSN (moesin)
- BMAL2 (basic helix-loop-helix ARNT like 2)
- ANK3 (ankyrin 3)
- PRKG1 (protein kinase cGMP-dependent 1)
- RPL21 (ribosomal protein L21)
- RPS23 (ribosomal protein S23)
- SEPTIN10 (septin 10)
- SMARCC1 (SWI/SNF related BAF chromatin remodeling complex subunit C1)
- WWC2 (WW and C2 domain containing 2)
- RPLP1 (ribosomal protein lateral stalk subunit P1)
- ITSN1 (intersectin 1)
- JMJD1C (jumonji domain containing 1C)
- DPYD (dihydropyrimidine dehydrogenase)
- HNRNPU (heterogeneous nuclear ribonucleoprotein U)
- MINDY2 (MINDY lysine 48 deubiquitinase 2)
- CALM1 (calmodulin 1)
- RPL26 (ribosomal protein L26)
- EIF4G3 (eukaryotic translation initiation factor 4 gamma 3)
- PPP1R12A (protein phosphatase 1 regulatory subunit 12A)
- SRSF11 (serine and arginine rich splicing factor 11)
- ANO6 (anoctamin 6)
- P4HA1 (prolyl 4-hydroxylase subunit alpha 1)
- RPL36A (ribosomal protein L36a)
- ACTG1 (actin gamma 1)
- DSCAM (DS cell adhesion molecule)
- PBX3 (PBX homeobox 3)
- DOCK4 (dedicator of cytokinesis 4)
- EIF5B (eukaryotic translation initiation factor 5B)
- TXNRD1 (thioredoxin reductase 1)
- RND3 (Rho family GTPase 3)
- TMF1 (TATA element modulatory factor 1)
- UBXN4 (UBX domain protein 4)
- ZSWIM6 (zinc finger SWIM-type containing 6)
- OSBPL8 (oxysterol binding protein like 8)
- PAX3 (paired box 3)
- EEA1 (early endosome antigen 1)
- PPFIA1 (PPFI scaffold protein A1)
- CD163L1 (CD163 molecule like 1)
- AKAP9 (A-kinase anchoring protein 9)
- SLC20A2 (solute carrier family 20 member 2)
- BTG1 (BTG anti-proliferation factor 1)
- CAVIN1 (caveolae associated protein 1)
- RPL17-C18orf32 (RPL17-C18orf32 readthrough)
- PPP2R3A (protein phosphatase 2 regulatory subunit B''alpha)
- HERC4 (HECT and RLD domain containing E3 ubiquitin protein ligase 4)
- CCDC91 (coiled-coil domain containing 91)
- PHF14 (PHD finger protein 14)
- PNRC1 (proline rich nuclear receptor coactivator 1)
- ZEB1 (zinc finger E-box binding homeobox 1)
- RBM25 (RNA binding motif protein 25)
- PTPRD (protein tyrosine phosphatase receptor type D)
- ANTXR2 (ANTXR cell adhesion molecule 2)
- MAGI2 (membrane associated guanylate kinase, WW and PDZ domain containing 2)
- GAN (gigaxonin)
- ZBTB44 (zinc finger and BTB domain containing 44)
- MT2A (metallothionein 2A)
- MAGI3 (membrane associated guanylate kinase, WW and PDZ domain containing 3)
- SMAP1 (small ArfGAP 1)
- TAS2R14 (taste 2 receptor member 14)
- GOLGA4 (golgin A4)
